Gene set: CPC009 HA1E 6H-BRD-K77547920-10.0
Species: Homo sapiens
Database: Enrichr library LINCS L1000 Chem Pert
Set type: genes differentially expressed after treatment with a drug or compound
Resource: https://clue.io/

Up-regulated or higher (147):
- ACO2 (aconitase 2)
- ACTG1 (actin gamma 1)
- ADCY2 (adenylate cyclase 2)
- ADCYAP1 (adenylate cyclase activating polypeptide 1)
- ADH5 (alcohol dehydrogenase 5 (class III), chi polypeptide)
- AGK (acylglycerol kinase)
- AKAP13 (A-kinase anchoring protein 13)
- AKAP8L (A-kinase anchoring protein 8 like)
- AKAP9 (A-kinase anchoring protein 9)
- ANAPC13 (anaphase promoting complex subunit 13)
- ANK2 (ankyrin 2)
- ANP32A (acidic nuclear phosphoprotein 32 family member A)
- ANXA2P1 (annexin A2 pseudogene 1)
- AP2S1 (adaptor related protein complex 2 subunit sigma 1)
- APOE (apolipoprotein E)
- ARID5A (AT-rich interaction domain 5A)
- ARMC1 (armadillo repeat containing 1)
- ASAP2 (ArfGAP with SH3 domain, ankyrin repeat and PH domain 2)
- ASMTL (acetylserotonin O-methyltransferase like)
- ASRGL1 (asparaginase and isoaspartyl peptidase 1)
- ATG4B (autophagy related 4B cysteine peptidase)
- ATP2C1 (ATPase secretory pathway Ca2+ transporting 1)
- ATP6V1E1 (ATPase H+ transporting V1 subunit E1)
- ATRX (ATRX chromatin remodeler)
- AURKA (aurora kinase A)
- BATF (basic leucine zipper ATF-like transcription factor)
- BMP8A (bone morphogenetic protein 8a)
- BSPRY (B-box and SPRY domain containing)
- C11ORF48
- C11orf71 (chromosome 11 open reading frame 71)
- C5 (complement C5)
- CA4 (carbonic anhydrase 4)
- CALHM2 (calcium homeostasis modulator family member 2)
- CAPRIN1 (cell cycle associated protein 1)
- CCDC25 (coiled-coil domain containing 25)
- CCDC59 (coiled-coil domain containing 59)
- CCL25 (C-C motif chemokine ligand 25)
- CDH3 (cadherin 3)
- CDHR1 (cadherin related family member 1)
- CELF3 (CUGBP Elav-like family member 3)
- CEP104 (centrosomal protein 104)
- CEP72 (centrosomal protein 72)
- CFH (complement factor H)
- CLCNKB (chloride voltage-gated channel Kb)
- CNGB3 (cyclic nucleotide gated channel subunit beta 3)
- COL8A2 (collagen type VIII alpha 2 chain)
- COPZ2 (coat protein complex I subunit zeta 2)
- COQ8A (coenzyme Q8A)
- CPED1 (cadherin like and PC-esterase domain containing 1)
- CRYGB (crystallin gamma B)
- CTF1 (cardiotrophin 1)
- CTSS (cathepsin S)
- DBH (dopamine beta-hydroxylase)
- DICER1 (dicer 1, ribonuclease III)
- DKFZP434A062 (uncharacterized LOC26102)
- DNAH9 (dynein axonemal heavy chain 9)
- DVL1 (dishevelled segment polarity protein 1)
- ENTREP3 (endosomal transmembrane epsin interactor 3)
- ERG (ETS transcription factor ERG)
- ERLIN1 (ER lipid raft associated 1)
- ESR1 (estrogen receptor 1)
- EZH2 (enhancer of zeste 2 polycomb repressive complex 2 subunit)
- FABP5 (fatty acid binding protein 5)
- FAM135A (family with sequence similarity 135 member A)
- FBXL12 (F-box and leucine rich repeat protein 12)
- FBXO9 (F-box protein 9)
- FOXC2 (forkhead box C2)
- GATA2 (GATA binding protein 2)
- GJB3 (gap junction protein beta 3)
- GRID2 (glutamate ionotropic receptor delta type subunit 2)
- GRIK1 (glutamate ionotropic receptor kainate type subunit 1)
- GYS1 (glycogen synthase 1)
- HACD3 (3-hydroxyacyl-CoA dehydratase 3)
- HADHA (hydroxyacyl-CoA dehydrogenase trifunctional multienzyme complex subunit alpha)
- HDAC6 (histone deacetylase 6)
- HDGFL3 (HDGF like 3)
- HEMK1 (HemK methyltransferase 1, mitochondrial release factors N(5)-glutamine)
- HGD (homogentisate 1,2-dioxygenase)
- HHLA1 (HHLA1 neighbor of OC90)
- HNF4G (hepatocyte nuclear factor 4 gamma)
- HOXB8 (homeobox B8)
- HSP90B1 (heat shock protein 90 beta family member 1)
- HSPG2 (heparan sulfate proteoglycan 2)
- HSPH1 (heat shock protein family H (Hsp110) member 1)
- HUNK (hormonally up-regulated Neu-associated kinase)
- IGHM (immunoglobulin heavy constant mu)
- IL22RA1 (interleukin 22 receptor subunit alpha 1)
- ITGB3 (integrin subunit beta 3)
- ITGB4 (integrin subunit beta 4)
- KHDRBS1 (KH RNA binding domain containing, signal transduction associated 1)
- KIF5C (kinesin family member 5C)
- LSM14A (LSM14A mRNA processing body assembly factor)
- MACF1 (microtubule actin crosslinking factor 1)
- MAGOHB (mago homolog B, exon junction complex subunit)
- MAP2K2 (mitogen-activated protein kinase kinase 2)
- MAP4K5 (mitogen-activated protein kinase kinase kinase kinase 5)
- MAPRE3 (microtubule associated protein RP/EB family member 3)
- MARS1 (methionyl-tRNA synthetase 1)
- MEIS3P1 (Meis homeobox 3 pseudogene 1)
- MELK (maternal embryonic leucine zipper kinase)
- MGRN1 (mahogunin ring finger 1)
- MNAT1 (MNAT1 component of CDK activating kinase)
- MTMR7 (myotubularin related protein 7)
- NABP1 (nucleic acid binding protein 1)
- NBR1 (NBR1 autophagy cargo receptor)
- NCR3 (natural cytotoxicity triggering receptor 3)
- NPEPL1 (aminopeptidase like 1)
- NPHP4 (nephrocystin 4)
- NPM1 (nucleophosmin 1)
- NREP (neuronal regeneration related protein)
- NRG1 (neuregulin 1)
- NRIP3 (nuclear receptor interacting protein 3)
- OAT (ornithine aminotransferase)
- PHGDH (phosphoglycerate dehydrogenase)
- PIP4K2C (phosphatidylinositol-5-phosphate 4-kinase type 2 gamma)
- PLCB3 (phospholipase C beta 3)
- PNOC (prepronociceptin)
- POLD4 (DNA polymerase delta 4, accessory subunit)
- POLG2 (DNA polymerase gamma 2, accessory subunit)
- PPCDC (phosphopantothenoylcysteine decarboxylase)
- PRAMEF11 (PRAME family member 11)
- PRCP (prolylcarboxypeptidase)
- PTK2B (protein tyrosine kinase 2 beta)
- PTMA (prothymosin alpha)
- RAB11FIP2 (RAB11 family interacting protein 2)
- RNF167 (ring finger protein 167)
- RPA1 (replication protein A1)
- SLC27A3 (solute carrier family 27 member 3)
- SNCA (synuclein alpha)
- SYNGR3 (synaptogyrin 3)
- SYNRG (synergin gamma)
- TAF4 (TATA-box binding protein associated factor 4)
- TAFAZZIN (tafazzin, phospholipid-lysophospholipid transacylase)
- TDRD3 (tudor domain containing 3)
- TM4SF1 (transmembrane 4 L six family member 1)
- TMCO1 (transmembrane and coiled-coil domains 1)
- TMEM97 (transmembrane protein 97)
- TNK2 (tyrosine kinase non receptor 2)
- TRIM13 (tripartite motif containing 13)
- TSKU (tsukushi, small leucine rich proteoglycan)
- UBE2C (ubiquitin conjugating enzyme E2 C)
- UBE3B (ubiquitin protein ligase E3B)
- UBQLN2 (ubiquilin 2)
- VWA7 (von Willebrand factor A domain containing 7)
- WASHC3 (WASH complex subunit 3)
- ZBTB24 (zinc finger and BTB domain containing 24)
- ZNF586 (zinc finger protein 586)

Down-regulated or lower (77):
HEBP1 PPP1R17 COMT LYRM1 GRK3 COPB1 LSR ZNF821 CPNE3 PLXND1 ATF7IP RNMT PCM1 GPAA1 CMPK1 ADD3 BLOC1S1 TERF2IP FOXJ3 MYL9 ASGR1 DNASE1L1 CDC42BPA COPE B4GALT1
ARTN CAPNS1 EPB41L1 RPP38 MAPKAPK2 DEXI DAXX APRT BBLN COL1A1 CASP3 TUBB6 EGFR OXCT1 CAPN9 FH APOOL CD52 DEGS1 HBS1L DLGAP1 BLNK HESX1 CALM1 HGF
JMJD6 TMEM267 CSPG4 CREBZF OXA1L CRYZ AKAP8 AP1M2 SCP2 CPM PSME2 ACOT7 NUP133 AICDA RRN3 DGCR8 DYRK1A DNASE2 CES3 DUSP3 TWF2 NGRN HSPA13 CHIC2 OPLAH
HNRNPH2 CD86
